Set: CPC011 PC3 24H-lacidipine-10.0
Species: Homo sapiens
Database: Enrichr library LINCS L1000 Chem Pert
Set type: genes differentially expressed after treatment with a drug or compound
Resource: https://clue.io/

Up-regulated or higher (42):
TMEM230, ALOX5AP, HLTF, ENPP1, CREB1, SLC27A3, CAV1, RAD50, PTK2B, C2CD5, RAB3GAP1, AKT1, KCNK5, IGHM, ATF1, ADH5, BIRC2, AKAP13, ADSL, CDKN2D, DBH, HNRNPH3, CEP76, CCHCR1, GHR,
CDH3, CENPN, HMOX1, CBLL1, ITGAE, CEBPD, HEBP1, IFT122, CEP43, NOSIP, ETV2, HLF, CDC14B, SNCA, RAC2, DUSP22, ADCY2

Down-regulated or lower (22):
- AADAC (arylacetamide deacetylase)
- ARHGAP33 (Rho GTPase activating protein 33)
- CASK (calcium/calmodulin dependent serine protein kinase)
- CLINT1 (clathrin interactor 1)
- CNOT2 (CCR4-NOT transcription complex subunit 2)
- COCH (cochlin)
- CRB1 (crumbs cell polarity complex component 1)
- DICER1 (dicer 1, ribonuclease III)
- DISC1 (DISC1 scaffold protein)
- DPF2 (double PHD fingers 2)
- DSN1 (DSN1 component of MIS12 kinetochore complex)
- EED (embryonic ectoderm development)
- EIF2B3 (eukaryotic translation initiation factor 2B subunit gamma)
- EPB41L1 (erythrocyte membrane protein band 4.1 like 1)
- FPGT (fucose-1-phosphate guanylyltransferase)
- GRIN1 (glutamate ionotropic receptor NMDA type subunit 1)
- H2AC6 (H2A clustered histone 6)
- HBB (hemoglobin subunit beta)
- HMGCS1 (3-hydroxy-3-methylglutaryl-CoA synthase 1)
- INHBE (inhibin subunit beta E)
- LPGAT1 (lysophosphatidylglycerol acyltransferase 1)
- POU3F2 (POU class 3 homeobox 2)
